Gene set: CPC014 VCAP 24H-stock1n-27488-10.0
Species: Homo sapiens
Database: Enrichr library LINCS L1000 Chem Pert
Set type: genes differentially expressed after treatment with a drug or compound
Resource: https://clue.io/

Up-regulated or higher (130):
AASS, ABAT, ABHD6, ABR, ACRV1, ACTL7A, ADAMTS8, ADCY2, ADCYAP1, ADD3, AKAP8L, AKAP9, ALDH3A1, ALDH3A2, ALDOB, ANK1, APBB2, APOBEC3G, ARHGAP19, ARHGAP22, ARHGEF10, ARSD, ATAD2, ATF2, BNC2,
C11orf71, CA4, CAD, CAPRIN1, CBX3, CCKAR, CDC42EP1, CEP85, CEP97, CFH, CLCNKB, CLEC16A, CLOCK, CNMD, COL4A3, CYP2U1, CYP51A1, DICER1, DNAI2, DOK5, DPYSL4, EPB41L1, ERGIC3, ERLIN1, ERVMER34-1,
FBXO9, FOXC2, FUBP1, GABBR1, GALR2, GNAT1, GNAT3, GSTA3, HACL2, HTR3A, HUS1, IFRD1, IL12A, INPP5B, IPO9, ITGB5, ITGB6, JPT2, KDM4A, KIF18B, LDLRAP1, LEPROTL1, LHX1, LRP3, LSM14A,
LYRM1, MAGOHB, MAP4K5, MAPRE3, MELK, MFNG, MVB12B, MYCBP, NFIB, NPM1, NPM3, NPRL3, NPY, NR0B1, NR0B2, NREP, NTRK2, PATJ, PDE4DIP, PID1, PIGF, PIGH, PKP3, PLPBP, PNMA2,
PNOC, POLD4, PPFIBP2, PRCP, PRKAR1A, PRKCH, PRKCI, PTGDR, PTGES, PTK2B, PYY, RASA1, RGS9, SIGLEC8, SPICE1, SYNGR3, TALDO1, TAOK2, TAX1BP1, TCF3, TM6SF1, TNFRSF11B, TPI1, UGDH, WASHC3,
XK, XRCC4, YIPF1, ZNF10, ZRSR2

Down-regulated or lower (78):
- IGFBP1 (insulin like growth factor binding protein 1)
- CSGALNACT2 (chondroitin sulfate N-acetylgalactosaminyltransferase 2)
- BMP1 (bone morphogenetic protein 1)
- INPP1 (inositol polyphosphate-1-phosphatase)
- CIB2 (calcium and integrin binding family member 2)
- ABCA6 (ATP binding cassette subfamily A member 6)
- BID (BH3 interacting domain death agonist)
- SLC25A16 (solute carrier family 25 member 16)
- ADRB2 (adrenoceptor beta 2)
- CPNE3 (copine 3)
- ALPP (alkaline phosphatase, placental)
- BEND5 (BEN domain containing 5)
- NIBAN1 (niban apoptosis regulator 1)
- MOG (myelin oligodendrocyte glycoprotein)
- HSPA1A (heat shock protein family A (Hsp70) member 1A)
- SMNDC1 (survival motor neuron domain containing 1)
- MBNL1 (muscleblind like splicing regulator 1)
- CR2 (complement C3d receptor 2)
- ESRRB (estrogen related receptor beta)
- PSME1 (proteasome activator subunit 1)
- CDC14B (cell division cycle 14B)
- CPNE1 (copine 1)
- KDSR (3-ketodihydrosphingosine reductase)
- JMJD6 (jumonji domain containing 6, arginine demethylase and lysine hydroxylase)
- CALM1 (calmodulin 1)
- CCNH (cyclin H)
- CCL18 (C-C motif chemokine ligand 18)
- CYP2A7 (cytochrome P450 family 2 subfamily A member 7)
- CSTF1 (cleavage stimulation factor subunit 1)
- FZD7 (frizzled class receptor 7)
- LINC00588 (long independently transcribed non-coding RNA 588)
- CMPK1 (cytidine/uridine monophosphate kinase 1)
- ABLIM1 (actin binding LIM protein 1)
- APOE (apolipoprotein E)
- CACYBP (calcyclin binding protein)
- BLK (BLK proto-oncogene, Src family tyrosine kinase)
- FKBP15 (FKBP prolyl isomerase family member 15)
- CYB5R4 (cytochrome b5 reductase 4)
- NOP14-AS1 (NOP14 antisense RNA 1)
- GUK1 (guanylate kinase 1)
- SEC22B (SEC22 homolog B, vesicle trafficking protein)
- EFCAB14 (EF-hand calcium binding domain 14)
- DOCK2 (dedicator of cytokinesis 2)
- PAX8 (paired box 8)
- NRIP1 (nuclear receptor interacting protein 1)
- ENPP1 (ectonucleotide pyrophosphatase/phosphodiesterase 1)
- ST3GAL5 (ST3 beta-galactoside alpha-2,3-sialyltransferase 5)
- HAND2 (heart and neural crest derivatives expressed 2)
- FOS (Fos proto-oncogene, AP-1 transcription factor subunit)
- CYP1A1 (cytochrome P450 family 1 subfamily A member 1)
- IL6 (interleukin 6)
- ACOT7 (acyl-CoA thioesterase 7)
- TEDC2 (tubulin epsilon and delta complex 2)
- BCAT1 (branched chain amino acid transaminase 1)
- NIPSNAP1 (nipsnap homolog 1)
- TMEM259 (transmembrane protein 259)
- EPRS1 (glutamyl-prolyl-tRNA synthetase 1)
- PRKACA (protein kinase cAMP-activated catalytic subunit alpha)
- PLXND1 (plexin D1)
- NT5DC2 (5'-nucleotidase domain containing 2)
- RRP12 (ribosomal RNA processing 12 homolog)
- ETS2 (ETS proto-oncogene 2, transcription factor)
- CASP2 (caspase 2)
- FBN2 (fibrillin 2)
- PLCB3 (phospholipase C beta 3)
- AQP4 (aquaporin 4)
- LRRC41 (leucine rich repeat containing 41)
- SPTAN1 (spectrin alpha, non-erythrocytic 1)
- ABCE1 (ATP binding cassette subfamily E member 1)
- CASQ2 (calsequestrin 2)
- FTSJ1 (FtsJ RNA 2'-O-methyltransferase 1)
- CALM3 (calmodulin 3)
- CNOT4 (CCR4-NOT transcription complex subunit 4)
- HOMER3 (homer scaffold protein 3)
- P2RY13 (purinergic receptor P2Y13)
- CACNB1 (calcium voltage-gated channel auxiliary subunit beta 1)
- FKBP4 (FKBP prolyl isomerase 4)
- ZNF91 (zinc finger protein 91)
